# Vinblastine-45 uM in DMSO-Rat-Primary rat hepatocytes-0.67d

Organism: Rattus norvegicus
Source: Enrichr library DrugMatrix
Set type: genes differentially expressed in rat or human cells and tissues after a compound
Resource: https://ntp.niehs.nih.gov/drugmatrix/

Up-regulated or higher (298):
Abcf1 Acbd3 Acsl4 Adm Adprs Ammecr1l Anxa5 Ap1ar Ap2m1 Arf4 Arfgap3 Arl2bp Arl8b Armcx3 Asns Atf3 Atp2b1 Atp6ap2 Atp6v0b Atp6v1c1 Atp6v1f Atp6v1h Bag2 Bet1l Birc2
Bri3 Btf3 Btg2 Btg3 Bzw1 C17h6orf62-ps1 C1qbp Carhsp1 Cars1 Casp4 Ccdc47 Ccdc86 Ccl2 Ccng1 Cd44 Cd63 Cdc50a Cdkn1a Cdr2 Cdv3l1 Cert1 Cfl1 Chac1 Chchd4 Chmp5
Ciao2b Clta Cnn3 Cnppd1 Cog3 Commd6 Copa Copb2 Cope Cops4 Cox5a Cpeb4 Creld2 Cstb Ctsl Cycs Ddi2 Ddx50 Dennd5a Desi2 Dnajb9 Dnase2b Dnttip2 Dohh Dot1l
Eef1b2 Eif2s1 Eif2s2 Eif3g Eif4ebp1 Erlin1 Esam Etf1 Fads3 Fam98a Fbl Fen1 Fkbp11 Fkbp1a Fmo5 Fndc3b Fosl1 Fth1 Gabarap Gadd45a Gar1 Gars1 Gdf15 Get4 Glmp
Gnpda2 Gnpnat1 Golga4 Golga7 Gpbp1 Gpnmb Grn Gspt1 Gstp1 Gtpbp2 Haus8 Hbp1 Hbs1l Herpud1 Hmox1 Hsd3b7 Hspa5 Hspa8 Hspb8 Iars1 Ifrd1 Impact Ipo4 Isg20l1 Jpt2
Kansl2 Kcna2 Kctd9 Kdelr2 Klc1 Klf4 Klf6 Lamtor1 Lamtor3 Lars1 Lcn2 Ldha Lgals3 Litaf Lmbrd1 LOC100912041 Lsm8 Lypla2 Magt1 Maml3 Manf Map2k1 Mapk6 Mast4 Mat2b
Mrpl9 Mrps18b Msmo1 Mthfd2 Mtor Ndel1 Ndrg1 Nme2 Nop58 Npm1 Nsun2 Ntmt1 Nupr1 Osbp Oser1 P4hb Pcbp1 Pck2 Pdcd6 Pdia3 Pdia4 Pdrg1 Pelo Pfdn2 Pgam1
Pgap6 Pgk1 Pip4p1 Pitrm1 Plekhb2 Plk2 Plpp5 Pmm2 Pnpla2 Pnrc1 Pole4 Polr3d Ppa1 Ppif Prdx1 Prp2 Psat1 Psma5 Psmc1 Pttg1ip Pum3 Rab21 Rab24 Rab5a Rab5if
Rab6a Rack1 Ran Rbbp6 Rbm39 RGD1565157 Rnasek Rnf185 Rnh1 Rnps1 Rpl12 Rpl23 Rpl39 Rpl6 Rps10 Rps19 Rps20 Rps3a Rps6 Rraga Rsad2 Sars1 Sdcbp Sdf2l1 Sec11a
Sec22b Sec23b Secisbp2l Serp1 Sfr1 Sh2b2 Slc31a2 Slc35f5 Slc38a2 Slc3a2 Slc7a1 Smim14 Spcs3 Spns1 Srm Srsf5 Ssr3 Ssx2ip Stk10 Stx5 Tars1 Tbce Tceal9 Tcp11l2 Tecpr1
Tgoln2 Timm10 Timm8a1 Tln1 Tmbim6 Tmed10 Tmed2 Tmed7 Tmed9 Tmem11 Tmem147 Tmem248 Tmem39a Tnfrsf12a Tollip Tpm4 Tprg1l Trappc13 Trim27 Trim35 Trir Ttn Tuba1b Ubald1 Ube2b
Ube2g2 Ubqln1 Ubr7 Use1 Uso1 Utp3 Vdac2 Vps11 Vps72 Wars1 Wbp2 Wdr12 Wdr45 Wdr77 Yae1 Yars1 Yipf5 Yrdc Zfp142 Zfp219 Zfp330 Zfp598 Zwint

Down-regulated or lower (302):
Agt, Ugt2b15, Atp5po, Abcb11, C2, Urah, Ndufs7, Atp5pb, Itih3, Selenow, C4bpa, Itih4, Fabp7, Acadvl, Rbbp7, Rpl10, Cyp2c6, Nsdhl, Wfdc2, Abcb6, Cxcl9, Ang, Pdk1, Snx3, Serpina3m,
Mrps16, Col18a1, Itm2c, Mtarc2, Mrpl16, Lamtor2, Psma4, Cyp2e1, Apoe, Lsr, Aldh3a2, RGD1564906, Tgm2, Rnpep, Rab11a, Pah, Gsta2, Pkp2, Rps11, Park7, Adi1, Proc, Ndufaf8, Nipsnap1, Lurap1l,
Vps25, Samm50, Apoa2, Gstm1, Mrpl45, Ubl3, Pkdcc, Dpp4, Rexo2, Depp1, Lage3, Mgst1, Ugp2, Vtn, Anp32a, Fgb, Cp, Pdcd6ip, Adora3, Acta1, Akr7a3, Mif, Nipsnap3a, Atp5mc3, Mrpl28,
Emc10, C9, Bckdhb, Mrpl18, Msrb1, Apoa1, Havcr1, Cd14, Ndufb10, Irf7, Vmp1, Pgrmc1, F10, Dek, Uqcrh, Tmem50a, Rnaset2, Bola1, Cpb2, Hspe1, Plg, Selenop, Jagn1, Ptgr1, C13h1orf115,
Abhd2, Mgmt, UGT1A6, Cavin3, Selenbp1, Nedd4, Gda, Auh, Serpina3c, F5, Osbpl9, Tmem134, Slc40a1, Rab29, Ola1, Atp5f1c, Anapc5, Cpne3, Hmgn3, Urod, Adtrp, Hmgn1, Ebpl, Gnb1, Psme2,
Tagln, C3, Agrn, Alg5, Psma1, Hcfc1r1, Cd1d1, Sh3bgr, Serpina10, Nme3, Lhpp, Tagln2, Sod1, Dhrs1, Mtmr11, Csrp1, Wsb2, Apoc1, Cr1l, Bkgd, Rnf128, Lcat, Manba, Spp2, Comt,
Txn1, Stap2, Ttc19, Dis3l, Rhoc, Orm1, Cfi, Plpp2, Decr1, Slc22a18, Srd5a1, Ndufa3, Sc5d, Churc1, Copz1, Asgr1, Ppfibp1, Rnls, LOC100910973, Nek6, Pawr, Atp5mc2, St3gal6, Tmem176a, Tmem14c,
Clu, Alad, Ndufb11, Ubl4a, Acadl, Slc4a4, Rnase4, Wbp1l, Fam162a, Ninj1, Acaa2, Ndufa5, Pdlim5, Serpina3n, Adh1c, Ephx1, Ak3, Mal2, Phlda3, Tsen34, Psmb10, Tmem205, Rbp1, Hmga2, Cxxc5,
Tmem223, Cxcl11, Rras, Gclc, Gc, Tacr1, Epcam, Smad5, Hrg, Uqcrc2, Sdhd, Mgat4b, Ca3, Calm2, Lamp1, HSD3B, Hprt1, Mgat1, Irf1, Cyp3a18, Trap1, S100a16, Cdh1, Arhgap8, Pnp,
Ttc13, Creg1, Slc22a1, Hp, Cyp2c22, Mrps12, Hsd17b6, Bcap31, Azgp1, Psme1, Sod2, Dus1l, Smpd1, Ugdh, Mrps35, Psmb3, Furin, Pdlim1, Pigr, Cd302, Slc39a4, Ndufb7, Cyp51, Cxcl1, Sptbn1,
Snw1, Cyp1a2, Rarres2, Apcs, Calm3, Mpc1, Cldn3, Prdx4, Tpt1, Glul, Dram2, Mrps33, Atp5f1a, Tspan3, Gldc, Khk, Cyp26b1, Hadh, Pabir1, Nfe2l2, Ei24, Tm4sf4, Cyb5a, Slc48a1, Prdx2,
Ndufb8, Map2k5, Hsbp1, Perp, Rab17, Plbd2, Ldhal1, Esd, Cdh17, Mrfap1, Serping1, Psmb9, Cyp3a23-3a1, Ube2l6, Dynll1, Popdc2, Rtl8a, Bsg, Avpr1a, Cnp, Gusb, Gbe1, Pon1, Cideb, Mrps24,
Cidea, Sert1
